Set: H2BC3
Species: Homo sapiens
Database: Harmonizome dataset CM4AI KOLF21J CRISPRi Gene Perturbation Atlas
Description: H2B clustered histone 3 (NCBI Entrez Gene Database, 3018)
Set type: gene perturbation
Association: gene-gene perturbation associations by differential expression of gene A following perturbation of gene B
Measurement: gene expression by RNA-seq

Increased expression (237):
TPTE RASL10A SDR9C7 SERPINA11 OR8A1 PRICKLE4 TSGA13 PON1 SSTR1 OSGIN1 RNF17 SYCP2 ISM2 AWAT1 NHLRC4 C1orf162 C10orf67 SCN10A TNFRSF14 TRIM67 TFPI OR2A5 CASP4 SLC25A41 OSR2
TSHZ1 CPLX4 OVCH1 CHRNB3 MYL4 OIT3 ITIH2 NMUR1 NMUR2 MMP20 MUC20 RFX6 BATF MFAP4 MFAP5 PBOV1 SLC39A4 RFPL3 TPSD1 SPATA31G1 NEUROG3 PRDM1 DAAM2-AS1 GGTA1 MISP3
SELP ELFN2 PCDHGA9 GBP7 MCHR1 ROPN1B AVPR1A ASDURF CPHXL2 NSG2 H4C15 H4C14 TMEM238L MYMK GLYATL1B ARMH2 SEPTIN12 RNF227 CPLANE2 ST6GALNAC1 LTB4R2 GPR33 PLEK2 TAS1R3 VCX3B
CLEC17A PLB1 CNTFR GJD2 RASAL3 KCNT1 MOV10L1 OR13H1 LRRN4CL MYH4 SPI1 SPATA31C1 SPRR2F C9orf43 ARMCX5-GPRASP2 F5 OR7D2 KL GZMM CSF3R ANKRD60 CYP2A6 PKDREJ SERINC4 CD5L
C16orf78 PAGE4 CCDC27 ENTPD3 C22orf42 CTAGE4 HCRT SLFN12L MORC1 ZNF366 KCNK3 ARHGAP20 TCEA3 SUPT20HL1 GP2 CST1 TESPA1 PMP2 FOXE3 VWA3A GPR61 NCR3 CLEC1A CFAP126 DAOA
FKBP1C TTC22 C22orf31 GOLGA8J GALNTL5 NTN5 CLEC9A VWA7 KLK11 CYP24A1 KLK3 CFAP47 HLA-DQA1 LY96 SLC4A1 RBM24 AMN SLC36A3 ALLC CYSRT1 GH2 DHRS9 FXYD3 WFDC13 KRTAP13-4
TRPM5 TICAM1 GCM2 NAT16 TMPRSS13 ARMCX4 EPHB3 TDO2 PRRX1 HES2 SLC5A9 SMCO3 LHB ERAP2 SLC46A1 LRRC8E PDZRN4 SPEF1 SMPDL3A NECAP1 TAS1R1 WDR31 LENG8 VMAC PCTP
CIART KIF24 ATPAF2 GLUL BIN1 TSC1 RIOX2 NEURL1 H4C6 C11orf58 LCP2 ZDHHC5 FAM114A2 SLC4A9 EXTL1 BTBD19 IGF1 LRRC61 IL32 HRH1 LRRC46 CFAP70 FNDC7 UPK3A NPIPB7
NSF RAC2 MBOAT1 MCU PLEKHM1 AP1AR SLC1A1 H3C11 POGLUT1 NDUFAF3 PIN1 ZNF22 CLASRP UBB C19orf25 CDKL2 MMGT1 ZFC3H1 VPS33A RERG MYCBP RABGAP1L PIM1 TECPR1 KIAA1549L
DBF4B EIF1AD TBCK PRKAA2 RPL13A CDK19 MISO1 ZNF215 ALYREF CILK1 MTFP1 CD40

Decreased expression (99):
TRHR S100Z SPOCK2 SEMG1 FAM167B LILRB3 NOS2 ASAH2 TMEM45B ACOT12 C2orf78 C8orf48 TNFRSF13B TMPRSS11F HIC1 RPS10 HAPLN2 CAPN11 ERAS CTXN2 PABPC1L2A CPZ ESPNL DNAAF19 IFITM2
ZNF524 NUTM2E MGST3 GAA C6orf62 ARHGEF10L CPA6 FBXO9 LDHA TMEM81 INTS7 RBM19 MYPOP SMC6 TSFM ATAD3A SOCS4 FGD3 ZNF223 RNF125 TBC1D12 UTRN VRK2 FSTL4 RRP1
PRCD ITGB1 AATF RCAN1 FCGBP H2AC8 EPRS1 PIEZO2 GSDMD TAGLN2 SPMIP6 SHTN1 ANKDD1B CD79B VWF TMEM208 NFKBIB NUP62CL KCMF1 HPS4 STRBP FGF14 ZNF574 THOC6 UGT3A2
NGEF DPH1 HIVEP3 MRPL44 LITAF ADPRHL1 CAB39L NF2 MAP4K4 PNPO RTL6 NPRL3 APCDD1 NUDT14 OPN3 DNMT1 FBXL15 SSR2 PPP1R36 SNRPD1 KMT5B ZSCAN1 TSEN15 UBE2V2
